Organism: Homo sapiens
Source: Harmonizome dataset Tahoe Therapeutics Tahoe 100M Perturbation Atlas
Set type: drug perturbation
Association: gene-drug perturbation associations by differential expression of gene following drug perturbation
Measurement: gene expression by RNA-seq

Increased expression (100):
- SMYD3 (SET and MYND domain containing 3)
- NAP1L1 (nucleosome assembly protein 1 like 1)
- TAF1D (TATA-box binding protein associated factor, RNA polymerase I subunit D)
- ABL1 (ABL proto-oncogene 1, non-receptor tyrosine kinase)
- ZNF292 (zinc finger protein 292)
- TOP2A (DNA topoisomerase II alpha)
- RPS12 (ribosomal protein S12)
- RPL23 (ribosomal protein L23)
- ANLN (anillin, actin binding protein)
- SFXN1 (sideroflexin 1)
- HNRNPH1 (heterogeneous nuclear ribonucleoprotein H1)
- MKI67 (marker of proliferation Ki-67)
- ANKRD28 (ankyrin repeat domain 28)
- SMC4 (structural maintenance of chromosomes 4)
- SREK1 (splicing regulatory glutamic acid and lysine rich protein 1)
- HERC1 (HECT and RLD domain containing E3 ubiquitin protein ligase family member 1)
- SKIC3 (SKI3 subunit of superkiller complex)
- NBAS (NBAS subunit of NRZ tethering complex)
- TXNRD1 (thioredoxin reductase 1)
- EIF2S2 (eukaryotic translation initiation factor 2 subunit beta)
- ANKRD11 (ankyrin repeat domain 11)
- GOLGA4 (golgin A4)
- WDPCP (WD repeat containing planar cell polarity effector)
- XPO1 (exportin 1)
- LRRFIP2 (LRR binding FLII interacting protein 2)
- FAM13A (family with sequence similarity 13 member A)
- KIAA1328 (KIAA1328)
- RPL12 (ribosomal protein L12)
- CEP250 (centrosomal protein 250)
- MINDY2 (MINDY lysine 48 deubiquitinase 2)
- MATR3 (matrin 3)
- PNISR (PNN interacting serine and arginine rich protein)
- HSP90AA1 (heat shock protein 90 alpha family class A member 1)
- COG5 (component of oligomeric golgi complex 5)
- SEPTIN2 (septin 2)
- RNF145 (ring finger protein 145)
- DIAPH3 (diaphanous related formin 3)
- TMEM245 (transmembrane protein 245)
- RPL9 (ribosomal protein L9)
- SET (SET nuclear proto-oncogene)
- CKAP5 (cytoskeleton associated protein 5)
- TBC1D5 (TBC1 domain family member 5)
- PUM2 (pumilio RNA binding family member 2)
- RPL31 (ribosomal protein L31)
- AVL9 (AVL9 cell migration associated)
- HSP90AB1 (heat shock protein 90 alpha family class B member 1)
- RACK1 (receptor for activated C kinase 1)
- SGO2 (shugoshin 2)
- LUC7L3 (LUC7 like 3 pre-mRNA splicing factor)
- KPNB1 (karyopherin subunit beta 1)
- ECT2 (epithelial cell transforming 2)
- RPL26 (ribosomal protein L26)
- RBM26 (RNA binding motif protein 26)
- CDC27 (cell division cycle 27)
- NUP58 (nucleoporin 58)
- RPL37A (ribosomal protein L37a)
- ASPM (assembly factor for spindle microtubules)
- PSME4 (proteasome activator subunit 4)
- MMAB (metabolism of cobalamin associated B)
- SNX14 (sorting nexin 14)
- ZNF148 (zinc finger protein 148)
- RPLP1 (ribosomal protein lateral stalk subunit P1)
- NCKAP1 (NCK associated protein 1)
- HMGB2 (high mobility group box 2)
- RPS3 (ribosomal protein S3)
- HNRNPU (heterogeneous nuclear ribonucleoprotein U)
- NCAPD2 (non-SMC condensin I complex subunit D2)
- TPR (translocated promoter region, nuclear basket protein)
- MYH9 (myosin heavy chain 9)
- VIM (vimentin)
- RPS17 (ribosomal protein S17)
- TM9SF2 (transmembrane 9 superfamily member 2)
- ZMYND8 (zinc finger MYND-type containing 8)
- APLP2 (amyloid beta precursor like protein 2)
- UBAC2 (UBA domain containing 2)
- ANKIB1 (ankyrin repeat and IBR domain containing 1)
- B2M (beta-2-microglobulin)
- PCBP2 (poly(rC) binding protein 2)
- HNRNPDL (heterogeneous nuclear ribonucleoprotein D like)
- TCERG1 (transcription elongation regulator 1)
- TMF1 (TATA element modulatory factor 1)
- ELP2 (elongator acetyltransferase complex subunit 2)
- TTLL10 (tubulin tyrosine ligase like 10)
- TENT2 (terminal nucleotidyltransferase 2)
- TPX2 (TPX2 microtubule nucleation factor)
- CENPF (centromere protein F)
- ARID4A (AT-rich interaction domain 4A)
- G3BP1 (G3BP stress granule assembly factor 1)
- RPS6 (ribosomal protein S6)
- GPCPD1 (glycerophosphocholine phosphodiesterase 1)
- ARL15 (ARF like GTPase 15)
- FANCI (FA complementation group I)
- TNRC6A (trinucleotide repeat containing adaptor 6A)
- PDE4D (phosphodiesterase 4D)
- SRSF11 (serine and arginine rich splicing factor 11)
- MT2A (metallothionein 2A)
- RAD21 (RAD21 cohesin complex component)
- KIF4A (kinesin family member 4A)
- TNPO1 (transportin 1)
- FBXL17 (F-box and leucine rich repeat protein 17)

Decreased expression (100):
- GAPDH (glyceraldehyde-3-phosphate dehydrogenase)
- FNDC3B (fibronectin type III domain containing 3B)
- HMGA2 (high mobility group AT-hook 2)
- ZC3HAV1 (zinc finger CCCH-type containing, antiviral 1)
- ZSWIM6 (zinc finger SWIM-type containing 6)
- INTS6 (integrator complex subunit 6)
- PRKCA (protein kinase C alpha)
- FMNL2 (formin like 2)
- RIGI (RNA sensor RIG-I)
- PRSS23 (serine protease 23)
- IMMP2L (inner mitochondrial membrane peptidase subunit 2)
- KCNMA1 (potassium calcium-activated channel subfamily M alpha 1)
- IGFBP3 (insulin like growth factor binding protein 3)
- MACF1 (microtubule actin crosslinking factor 1)
- PHLDB2 (pleckstrin homology like domain family B member 2)
- DST (dystonin)
- LDHA (lactate dehydrogenase A)
- ZBTB20 (zinc finger and BTB domain containing 20)
- SLC38A2 (solute carrier family 38 member 2)
- LOC112694756 (uncharaterized LOC112694756)
- RAD51B (RAD51 paralog B)
- FLNB (filamin B)
- VCL (vinculin)
- POTEF (POTE ankyrin domain family member F)
- BRIP1 (BRCA1 interacting DNA helicase 1)
- ATG7 (autophagy related 7)
- RAI14 (retinoic acid induced 14)
- TANC2 (tetratricopeptide repeat, ankyrin repeat and coiled-coil containing 2)
- SERPINE2 (serpin family E member 2)
- EGR1 (early growth response 1)
- UBE2E2 (ubiquitin conjugating enzyme E2 E2)
- DCBLD2 (discoidin, CUB and LCCL domain containing 2)
- SPOCK1 (SPARC (osteonectin), cwcv and kazal like domains proteoglycan 1)
- NAV2 (neuron navigator 2)
- THSD4 (thrombospondin type 1 domain containing 4)
- NT5E (5'-nucleotidase ecto)
- MARCKS (myristoylated alanine rich protein kinase C substrate)
- MAP4K4 (mitogen-activated protein kinase kinase kinase kinase 4)
- ITGA2 (integrin subunit alpha 2)
- AGAP1 (ArfGAP with GTPase domain, ankyrin repeat and PH domain 1)
- AHNAK (AHNAK nucleoprotein)
- PALM2AKAP2 (PALM2 and AKAP2 fusion)
- TM4SF1 (transmembrane 4 L six family member 1)
- MTHFD1L (methylenetetrahydrofolate dehydrogenase (NADP+ dependent) 1 like)
- RABGEF1 (RAB guanine nucleotide exchange factor 1)
- HSP90B1 (heat shock protein 90 beta family member 1)
- PLOD2 (procollagen-lysine,2-oxoglutarate 5-dioxygenase 2)
- SH3KBP1 (SH3 domain containing kinase binding protein 1)
- WNK1 (WNK lysine deficient protein kinase 1)
- BMPR2 (bone morphogenetic protein receptor type 2)
- ATXN1 (ataxin 1)
- PCNX4 (pecanex 4)
- PTPRK (protein tyrosine phosphatase receptor type K)
- MAP1B (microtubule associated protein 1B)
- ABL2 (ABL proto-oncogene 2, non-receptor tyrosine kinase)
- NDRG1 (N-myc downstream regulated 1)
- N4BP2L2 (NEDD4 binding protein 2 like 2)
- DIP2B (DIP2 acetate--CoA ligase B (putative))
- SQSTM1 (sequestosome 1)
- IER3 (immediate early response 3)
- PTK2 (protein tyrosine kinase 2)
- CD55 (CD55 molecule (Cromer blood group))
- ABTB2 (ankyrin repeat and BTB domain containing 2)
- PITPNC1 (phosphatidylinositol transfer protein cytoplasmic 1)
- SVIL (supervillin)
- SEMA3A (semaphorin 3A)
- TIMP1 (TIMP metallopeptidase inhibitor 1)
- HSPA5 (heat shock protein family A (Hsp70) member 5)
- TRIO (trio Rho guanine nucleotide exchange factor)
- SOD2 (superoxide dismutase 2)
- NABP1 (nucleic acid binding protein 1)
- HOOK2 (hook microtubule tethering protein 2)
- ATP2B1 (ATPase plasma membrane Ca2+ transporting 1)
- BTG1 (BTG anti-proliferation factor 1)
- HDAC9 (histone deacetylase 9)
- IGF2BP2 (insulin like growth factor 2 mRNA binding protein 2)
- PRR16 (proline rich 16)
- SDC4 (syndecan 4)
- ARHGEF28 (Rho guanine nucleotide exchange factor 28)
- FTH1 (ferritin heavy chain 1)
- ATM (ATM serine/threonine kinase)
- NAV3 (neuron navigator 3)
- PMEPA1 (prostate transmembrane protein, androgen induced 1)
- EGFR (epidermal growth factor receptor)
- TMSB10 (thymosin beta 10)
- NUFIP2 (nuclear FMR1 interacting protein 2)
- BIRC6 (baculoviral IAP repeat containing 6)
- LMO7 (LIM domain 7)
- ASXL1 (ASXL transcriptional regulator 1)
- OSMR (oncostatin M receptor)
- FMN1 (formin 1)
- ERC2 (ELKS/RAB6-interacting/CAST family member 2)
- PCED1B (PC-esterase domain containing 1B)
- DDX60 (DExD/H-box helicase 60)
- SKIL (SKI like proto-oncogene)
- ACTG1 (actin gamma 1)
- RPS6KA2 (ribosomal protein S6 kinase A2)
- CYTH1 (cytohesin 1)
- GNB1 (G protein subunit beta 1)
- RASAL2 (RAS protein activator like 2)

Gene list: Ralimetinib dimesylate_SW 1271
Ralimetinib dimesylate perturbation in SW 1271 cell line (Tahoe Therapeutics)
